Organism: Homo sapiens
Source: Enrichr library LINCS L1000 Chem Pert
Set type: genes differentially expressed after treatment with a drug or compound
Resource: https://clue.io/

Up-regulated or higher (8):
ALX3, BCKDK, CSNK1A1, DDX27, EMC7, TFDP1, ZNF821, ZNF83

Down-regulated or lower (4):
FKBP1A, HIC2, OAT, WWC2

Gene list: CPC007 VCAP 24H-BRD-K71835137-10.0
